Organism: Homo sapiens
Source: Harmonizome dataset NIBR DRUG-seq U2OS MoA Box Gene Expression Profiles
Set type: drug perturbation
Association: gene-drug perturbation associations by differential expression of gene following drug perturbation
Measurement: gene expression by RNA-seq

Increased expression (5):
DDIT4, FTL, PGK1, EIF4EBP1, RACK1

Decreased expression (1):
TNRC6A

Set: CA-53-TT18_10uM
Dose=10uM, 1-cyclopropyl-4-[4-[[5-methyl-3-[3-[4-(trifluoromethoxy)phenyl]-1,2,4-oxadiazol-5-yl]-1H-pyrazol-1-yl]methyl]-2-pyridinyl]-piperazine, HIF-1 inhibitor;HIF target gene expression suppressor targeting HIF1A (Novartis, 67377767)
Link: https://pubchem.ncbi.nlm.nih.gov/compound/67377767
